LJP006 HME1 3H-BI-2536-0.12
Homo sapiens, Enrichr library LINCS L1000 Chem Pert

Set type: genes differentially expressed after treatment with a drug or compound
Resource: https://clue.io/

Up-regulated or higher (68):
CLDN10 TESC LYPD1 SERPINI1 SOX9 ATP1B1 GATM CPVL NR4A2 SERPINA3 MOXD1 HLA-DQA1 CHPT1 KLHL21 TMEM45A H2AC6 LCN2 HSPA1A IL1R1 A2M ANXA4 ADGRL2 CXCL2 SLC19A2 CEMIP2
DNAJB1 FOSB PDZK1IP1 IER5 GADD45B TBX2 TSPAN8 TNNT1 H2BC21 PAPSS2 SERPINA5 ASS1 HSPA2 GSTM3 RGS2 CXCL8 H1-2 HP PEG3 DNAJA1 IRF1 CFB SMARCD3 ID3 H2AC25
PMAIP1 IDH2 H2BC5 EFNB2 SLPI YWHAZ TM4SF1 CFI TNFAIP3 ACSL3 ZNF331 CDKN1A INSIG1 COL3A1 RARRES1 KIF2C ATF3 DEFB1

Down-regulated or lower (32):
ADIPOQ, ADRB2, ALCAM, AUTS2, CALB1, CANT1, CSTA, CTBP2, DPYSL3, ELANE, ENO1, FABP4, GREM1, HIRA, IGFBP7, IRS2, JADE2, JMJD6, LAMP1, MAP7, MICALL1, PRKCH, RAB29, RHOBTB3, RTN1,
S100A12, SPARC, SPOCK1, TARP, TLR2, TLR4, VCAN
